# Nimesulide_SW 1088

Organism: Homo sapiens
Source: Harmonizome dataset Tahoe Therapeutics Tahoe 100M Perturbation Atlas
Set type: drug perturbation
Association: gene-drug perturbation associations by differential expression of gene following drug perturbation
Measurement: gene expression by RNA-seq

Nimesulide perturbation in SW 1088 cell line (Tahoe Therapeutics)

Increased expression (100):
- ZC3HAV1 (zinc finger CCCH-type containing, antiviral 1)
- ERO1A (endoplasmic reticulum oxidoreductase 1 alpha)
- CXCL8 (C-X-C motif chemokine ligand 8)
- CALD1 (caldesmon 1)
- FTH1 (ferritin heavy chain 1)
- AKAP12 (A-kinase anchoring protein 12)
- ANKRD11 (ankyrin repeat domain 11)
- LOX (lysyl oxidase)
- CDH13 (cadherin 13)
- COL1A1 (collagen type I alpha 1 chain)
- NEDD4L (NEDD4 like E3 ubiquitin protein ligase)
- RABGEF1 (RAB guanine nucleotide exchange factor 1)
- SERPINE2 (serpin family E member 2)
- MAP4 (microtubule associated protein 4)
- KCNMA1 (potassium calcium-activated channel subfamily M alpha 1)
- SND1 (staphylococcal nuclease and tudor domain containing 1)
- ERRFI1 (ERBB receptor feedback inhibitor 1)
- VIM (vimentin)
- KAZN (kazrin, periplakin interacting protein)
- SPTBN1 (spectrin beta, non-erythrocytic 1)
- PLOD2 (procollagen-lysine,2-oxoglutarate 5-dioxygenase 2)
- VEGFC (vascular endothelial growth factor C)
- ANXA5 (annexin A5)
- NCOR1 (nuclear receptor corepressor 1)
- RND3 (Rho family GTPase 3)
- HELZ (helicase with zinc finger)
- SDK1 (sidekick cell adhesion molecule 1)
- COL1A2 (collagen type I alpha 2 chain)
- PAN3 (poly(A) specific ribonuclease subunit PAN3)
- NRXN3 (neurexin 3)
- TMEM165 (transmembrane protein 165)
- CALU (calumenin)
- SEC24A (SEC24 homolog A, COPII component)
- SEMA5A (semaphorin 5A)
- MMP12 (matrix metallopeptidase 12)
- HIP1 (huntingtin interacting protein 1)
- UBC (ubiquitin C)
- RPS19 (ribosomal protein S19)
- STK4 (serine/threonine kinase 4)
- IL6 (interleukin 6)
- ASH1L (ASH1 like histone lysine methyltransferase)
- TPM1 (tropomyosin 1)
- FNDC3B (fibronectin type III domain containing 3B)
- EGFR (epidermal growth factor receptor)
- SLIT2 (slit guidance ligand 2)
- HSP90AB1 (heat shock protein 90 alpha family class B member 1)
- GPC6 (glypican 6)
- GBE1 (1,4-alpha-glucan branching enzyme 1)
- ATXN1 (ataxin 1)
- LUC7L3 (LUC7 like 3 pre-mRNA splicing factor)
- ETS1 (ETS proto-oncogene 1, transcription factor)
- TRIO (trio Rho guanine nucleotide exchange factor)
- ACSL3 (acyl-CoA synthetase long chain family member 3)
- TXNRD1 (thioredoxin reductase 1)
- ZFAND3 (zinc finger AN1-type containing 3)
- RAB2A (RAB2A, member RAS oncogene family)
- ECPAS (Ecm29 proteasome adaptor and scaffold)
- NUCKS1 (nuclear casein kinase and cyclin dependent kinase substrate 1)
- KIF1B (kinesin family member 1B)
- LAMB3 (laminin subunit beta 3)
- SIPA1L1 (signal induced proliferation associated 1 like 1)
- FAM13A (family with sequence similarity 13 member A)
- CAPZA1 (capping actin protein of muscle Z-line subunit alpha 1)
- RTN4 (reticulon 4)
- SAMD4A (sterile alpha motif domain containing 4A)
- KANSL1 (KAT8 regulatory NSL complex subunit 1)
- MYO9A (myosin IXA)
- MKLN1 (muskelin 1)
- S100A10 (S100 calcium binding protein A10)
- PHLDB2 (pleckstrin homology like domain family B member 2)
- PTPRM (protein tyrosine phosphatase receptor type M)
- MACF1 (microtubule actin crosslinking factor 1)
- SET (SET nuclear proto-oncogene)
- SHB (SH2 domain containing adaptor protein B)
- IL6ST (interleukin 6 cytokine family signal transducer)
- ATXN2 (ataxin 2)
- DSCAM (DS cell adhesion molecule)
- FNDC3A (fibronectin type III domain containing 3A)
- SDCBP (syndecan binding protein)
- ATP13A3 (ATPase 13A3)
- CLIC4 (CLIC family member 4)
- JMJD1C (jumonji domain containing 1C)
- RPS8 (ribosomal protein S8)
- ARHGAP12 (Rho GTPase activating protein 12)
- TTC17 (tetratricopeptide repeat domain 17)
- ITSN2 (intersectin 2)
- PABPC1 (poly(A) binding protein cytoplasmic 1)
- COL3A1 (collagen type III alpha 1 chain)
- P4HA2 (prolyl 4-hydroxylase subunit alpha 2)
- COPB1 (coat protein complex I subunit beta 1)
- RICTOR (RPTOR independent companion of MTOR complex 2)
- RNMT (RNA guanine-7 methyltransferase)
- SUCO (SUN domain containing ossification factor)
- DNAH11 (dynein axonemal heavy chain 11)
- PAG1 (phosphoprotein membrane anchor with glycosphingolipid microdomains 1)
- ASAP1 (ArfGAP with SH3 domain, ankyrin repeat and PH domain 1)
- PGK1 (phosphoglycerate kinase 1)
- EIF1 (eukaryotic translation initiation factor 1)
- HNRNPC (heterogeneous nuclear ribonucleoprotein C)
- USP12 (ubiquitin specific peptidase 12)

Decreased expression (100):
- MT2A (metallothionein 2A)
- CALR (calreticulin)
- GAPDH (glyceraldehyde-3-phosphate dehydrogenase)
- LOC112694756 (uncharaterized LOC112694756)
- SPARC (secreted protein acidic and cysteine rich)
- HSP90B1 (heat shock protein 90 beta family member 1)
- MYH9 (myosin heavy chain 9)
- SDC4 (syndecan 4)
- ZNF395 (zinc finger protein 395)
- VEGFA (vascular endothelial growth factor A)
- CYP1B1 (cytochrome P450 family 1 subfamily B member 1)
- SERPINE1 (serpin family E member 1)
- B2M (beta-2-microglobulin)
- COL6A3 (collagen type VI alpha 3 chain)
- FN1 (fibronectin 1)
- SEC31A (SEC31 homolog A, COPII component)
- BASP1 (brain abundant membrane attached signal protein 1)
- ESYT2 (extended synaptotagmin 2)
- SLC8A1 (solute carrier family 8 member A1)
- LAMB1 (laminin subunit beta 1)
- SKAP2 (src kinase associated phosphoprotein 2)
- LDHA (lactate dehydrogenase A)
- PAFAH1B1 (platelet activating factor acetylhydrolase 1b regulatory subunit 1)
- ZBTB20 (zinc finger and BTB domain containing 20)
- HDLBP (high density lipoprotein binding protein)
- ELL2 (elongation factor for RNA polymerase II 2)
- TAGLN2 (transgelin 2)
- PDE4D (phosphodiesterase 4D)
- IGFBP7 (insulin like growth factor binding protein 7)
- CCNI (cyclin I)
- TRA2A (transformer 2 alpha homolog)
- MMP2 (matrix metallopeptidase 2)
- NDRG1 (N-myc downstream regulated 1)
- EDIL3 (EGF like and discoidin domains 3)
- ROBO1 (roundabout guidance receptor 1)
- FLNB (filamin B)
- ITGA5 (integrin subunit alpha 5)
- MIER1 (MIER1 transcriptional regulator)
- COPA (coat protein complex I subunit alpha)
- TIMP2 (TIMP metallopeptidase inhibitor 2)
- RRBP1 (ribosome binding protein 1)
- HLA-A (major histocompatibility complex, class I, A)
- DDX50 (DExD-box helicase 50)
- ENO1 (enolase 1)
- LMAN2 (lectin, mannose binding 2)
- TUBA1B (tubulin alpha 1b)
- RPS14 (ribosomal protein S14)
- SMAD3 (SMAD family member 3)
- SLC6A6 (solute carrier family 6 member 6)
- VDAC2 (voltage dependent anion channel 2)
- SLC2A1 (solute carrier family 2 member 1)
- RPL9 (ribosomal protein L9)
- RPL28 (ribosomal protein L28)
- EEF2 (eukaryotic translation elongation factor 2)
- EGR1 (early growth response 1)
- ELP4 (elongator acetyltransferase complex subunit 4)
- ZKSCAN1 (zinc finger with KRAB and SCAN domains 1)
- ECE1 (endothelin converting enzyme 1)
- FAM120A (family with sequence similarity 120 member A)
- DEPP1 (DEPP autophagy regulator 1)
- GIGYF2 (GRB10 interacting GYF protein 2)
- CNOT4 (CCR4-NOT transcription complex subunit 4)
- SCAF11 (SR-related CTD associated factor 11)
- NRBP1 (nuclear receptor binding protein 1)
- LMNA (lamin A/C)
- SPOP (speckle type BTB/POZ protein)
- SNX3 (sorting nexin 3)
- PCOLCE (procollagen C-endopeptidase enhancer)
- SEPTIN7 (septin 7)
- RARS1 (arginyl-tRNA synthetase 1)
- AP3S1 (adaptor related protein complex 3 subunit sigma 1)
- TNS3 (tensin 3)
- CCDC57 (coiled-coil domain containing 57)
- SYNJ2 (synaptojanin 2)
- DYNC1H1 (dynein cytoplasmic 1 heavy chain 1)
- ANAPC5 (anaphase promoting complex subunit 5)
- TNRC6B (trinucleotide repeat containing adaptor 6B)
- COL6A1 (collagen type VI alpha 1 chain)
- RPL4 (ribosomal protein L4)
- EIF3D (eukaryotic translation initiation factor 3 subunit D)
- NCOR2 (nuclear receptor corepressor 2)
- SLC25A3 (solute carrier family 25 member 3)
- TOMM20 (translocase of outer mitochondrial membrane 20)
- PFKL (phosphofructokinase, liver type)
- PLEKHA4 (pleckstrin homology domain containing A4)
- ZNF638 (zinc finger protein 638)
- ITGA3 (integrin subunit alpha 3)
- TANK (TRAF family member associated NFKB activator)
- SRRM2 (serine/arginine repetitive matrix 2)
- NIPSNAP2 (nipsnap homolog 2)
- TCF25 (TCF25 ribosome quality control complex subunit)
- GFPT2 (glutamine--fructose-6-phosphate transaminase 2)
- PPP1R3C (protein phosphatase 1 regulatory subunit 3C)
- SP140L (SP140 like nuclear body protein)
- PKM (pyruvate kinase M1/2)
- SLC2A3 (solute carrier family 2 member 3)
- PIEZO1 (piezo type mechanosensitive ion channel component 1 (Er blood group))
- IQGAP1 (IQ motif containing GTPase activating protein 1)
- ANO6 (anoctamin 6)
- SMC4 (structural maintenance of chromosomes 4)
